# CPC006 A375 24H-cyclosporine-10.0

Organism: Homo sapiens
Source: Enrichr library LINCS L1000 Chem Pert
Set type: genes differentially expressed after treatment with a drug or compound
Resource: https://clue.io/

Up-regulated or higher (69):
- B4GALT4 (beta-1,4-galactosyltransferase 4)
- DCTN5 (dynactin subunit 5)
- ENPP1 (ectonucleotide pyrophosphatase/phosphodiesterase 1)
- C5 (complement C5)
- DYNC2LI1 (dynein cytoplasmic 2 light intermediate chain 1)
- FBXO9 (F-box protein 9)
- ENTREP3 (endosomal transmembrane epsin interactor 3)
- APBA1 (amyloid beta precursor protein binding family A member 1)
- BTF3P11 (basic transcription factor 3 pseudogene 11)
- DBH (dopamine beta-hydroxylase)
- ID2 (inhibitor of DNA binding 2)
- GALK1 (galactokinase 1)
- ADRA2A (adrenoceptor alpha 2A)
- GAR1 (GAR1 ribonucleoprotein)
- ABR (ABR activator of RhoGEF and GTPase)
- GFAP (glial fibrillary acidic protein)
- DCAF10 (DDB1 and CUL4 associated factor 10)
- DSTNP2 (DSTN pseudogene 2)
- ASRGL1 (asparaginase and isoaspartyl peptidase 1)
- CDH3 (cadherin 3)
- HSD17B11 (hydroxysteroid 17-beta dehydrogenase 11)
- ZNF512B (zinc finger protein 512B)
- IL22RA1 (interleukin 22 receptor subunit alpha 1)
- CCDC144A (coiled-coil domain containing 144A)
- POLD4 (DNA polymerase delta 4, accessory subunit)
- ALDH3A2 (aldehyde dehydrogenase 3 family member A2)
- STIMATE (STIM activating enhancer)
- CEP76 (centrosomal protein 76)
- ATXN7L1 (ataxin 7 like 1)
- GRM4 (glutamate metabotropic receptor 4)
- CDKN2D (cyclin dependent kinase inhibitor 2D)
- MNAT1 (MNAT1 component of CDK activating kinase)
- STK10 (serine/threonine kinase 10)
- HEY1 (hes related family bHLH transcription factor with YRPW motif 1)
- CDHR1 (cadherin related family member 1)
- BTNL2 (butyrophilin like 2)
- ATP2C1 (ATPase secretory pathway Ca2+ transporting 1)
- PLS1 (plastin 1)
- GTSE1 (G2 and S-phase expressed 1)
- CBLL1 (Cbl proto-oncogene like 1)
- CCL25 (C-C motif chemokine ligand 25)
- PRKAG2 (protein kinase AMP-activated non-catalytic subunit gamma 2)
- CPA4 (carboxypeptidase A4)
- FZD9 (frizzled class receptor 9)
- DTX3 (deltex E3 ubiquitin ligase 3)
- GDI2 (GDP dissociation inhibitor 2)
- MAIP1 (matrix AAA peptidase interacting protein 1)
- SNCA (synuclein alpha)
- IL16 (interleukin 16)
- CLDN7 (claudin 7)
- GRID2 (glutamate ionotropic receptor delta type subunit 2)
- TOPBP1 (DNA topoisomerase II binding protein 1)
- CEP72 (centrosomal protein 72)
- CDC14B (cell division cycle 14B)
- ENSA (endosulfine alpha)
- ADH5 (alcohol dehydrogenase 5 (class III), chi polypeptide)
- BUB1 (BUB1 mitotic checkpoint serine/threonine kinase)
- THAP11 (THAP domain containing 11)
- PPARG (peroxisome proliferator activated receptor gamma)
- DNAH3 (dynein axonemal heavy chain 3)
- EPN2 (epsin 2)
- POLE2 (DNA polymerase epsilon 2, accessory subunit)
- GRIK1 (glutamate ionotropic receptor kainate type subunit 1)
- CCDC91 (coiled-coil domain containing 91)
- CHRNA9 (cholinergic receptor nicotinic alpha 9 subunit)
- AKT1 (AKT serine/threonine kinase 1)
- PTPRC (protein tyrosine phosphatase receptor type C)
- ERAP1 (endoplasmic reticulum aminopeptidase 1)
- C2CD5 (C2 calcium dependent domain containing 5)

Down-regulated or lower (54):
- ARHGDIB (Rho GDP dissociation inhibitor beta)
- CALCRL (calcitonin receptor like receptor)
- GABRA5 (gamma-aminobutyric acid type A receptor subunit alpha5)
- ELMO1 (engulfment and cell motility 1)
- OLFML2B (olfactomedin like 2B)
- H2AC8 (H2A clustered histone 8)
- CENPA (centromere protein A)
- KIFBP (kinesin family binding protein)
- DDX5 (DEAD-box helicase 5)
- GPLD1 (glycosylphosphatidylinositol specific phospholipase D1)
- IRF5 (interferon regulatory factor 5)
- ATP8B4 (ATPase phospholipid transporting 8B4 (putative))
- ADGRE3 (adhesion G protein-coupled receptor E3)
- FERMT2 (FERM domain containing kindlin 2)
- COL4A6 (collagen type IV alpha 6 chain)
- CADM4 (cell adhesion molecule 4)
- GORASP2 (golgi reassembly stacking protein 2)
- RPN1 (ribophorin I)
- ANXA5 (annexin A5)
- GTF2A1 (general transcription factor IIA subunit 1)
- GFI1B (growth factor independent 1B transcriptional repressor)
- ZNHIT2 (zinc finger HIT-type containing 2)
- BCAR3 (BCAR3 adaptor protein, NSP family member)
- GMNN (geminin DNA replication inhibitor)
- HROB (homologous recombination factor with OB-fold)
- OXCT1 (3-oxoacid CoA-transferase 1)
- COL5A1 (collagen type V alpha 1 chain)
- DLX4 (distal-less homeobox 4)
- COL10A1 (collagen type X alpha 1 chain)
- ARFRP1 (ARF related protein 1)
- DNAJC1 (DnaJ heat shock protein family (Hsp40) member C1)
- GATA3 (GATA binding protein 3)
- WASF3 (WASP family member 3)
- STAT5B (signal transducer and activator of transcription 5B)
- ADGRB3 (adhesion G protein-coupled receptor B3)
- CNIH1 (cornichon family member 1)
- MAP4K5 (mitogen-activated protein kinase kinase kinase kinase 5)
- LSR (lipolysis stimulated lipoprotein receptor)
- APAF1 (apoptotic peptidase activating factor 1)
- TIMM17B (translocase of inner mitochondrial membrane 17B)
- APOA1 (apolipoprotein A1)
- C8A (complement C8 alpha chain)
- NFIB (nuclear factor I B)
- HAUS7 (HAUS augmin like complex subunit 7)
- ZNHIT6 (zinc finger HIT-type containing 6)
- ACTR5 (actin related protein 5)
- CNOT4 (CCR4-NOT transcription complex subunit 4)
- ZNF783 (zinc finger protein 783)
- NMT1 (N-myristoyltransferase 1)
- C6orf62 (chromosome 6 open reading frame 62)
- GHR (growth hormone receptor)
- GABRG2 (gamma-aminobutyric acid type A receptor subunit gamma2)
- ANO10 (anoctamin 10)
- OPLAH (5-oxoprolinase, ATP-hydrolysing)
